# Isoeugenol-1560 mg/kg in CMC-Rat-Kidney-1d

Organism: Rattus norvegicus
Source: Enrichr library DrugMatrix
Set type: genes differentially expressed in rat or human cells and tissues after a compound
Resource: https://ntp.niehs.nih.gov/drugmatrix/

Up-regulated or higher (293):
Aard, Abcc4, Abtb2, Acaa1b, Acaa2, Acadl, Acadm, Acox1, Acsl1, Adh1c, Adhfe1, Adora3, Adtrp, Agxt2, Ak4, Akap4, Akr1b15, Akr7a3, Anp32a, Arl6ip5, Aspa, Atp1b1, Atp5mc3, Atp6v1c2, Atp6v1h,
Baat, Bach1, Banf1, Barhl1, Bdh2, Bzw1, Ca2, Capn15, Cbs, Ceacam9, Cebpd, Ces1c, Chd1l, Chdh, Chst10, Churc1, Ciapin1, Cisd1, Cisd3, Cldn7, Cp, Cpt1a, Crat, Crtap, Cryz,
Csad, Csde1, Cth, Ctsc, Ctsd, Cul3, Cyb5a, Cyb5b, Cyp1a1, Cyp2e1, Cyp4a8, Dapk1, Dcxr, Decr1, Degs1, Depp1, Dhrs1, Dmgdh, Dstn, Dusp2, Echs1, Eci3, Egf, Ehhadh, Emc3,
Enpep, Ephx1, Ephx2, Eps8, Erlin1, Etfb, Fah, Fh, Fmo3, Ftcd, Fth1, G0s2, G6pc1, Gadd45a, Galm, Gclc, Gclm, Ggh, Ghdc, Gldc, Glod5, Glul, Glyatl2, Gnmt, Got2,
Gpha2, Gpx2, Gsta2, Gstm1, Gsta3, Gstp1, Hacl1, Hadh, Herpud1, Hmga2, Hpn, Hrg, Hsd17b1, Hspa5, Hspa8, Iah1, Idh3g, Igfbp3, Il33, Inpp5b, Ipmk, Ivns1abp, Jade1, Jun, Kcna2, Kdelr1,
Khk, Kiaa1191, Klf15, Klf9, Klk1b3, Kmo, Lage3, Larp4b, Ldhb, LOC103690178, LOC120102456, Macrod1, Mag, Map2k5, Mccc1, Mcrip2, Med1, Mfn1, Mgat3, Mgll, Mgst1, Mif, Mmp2, Mmp9, Mpp1,
Mpst, Mrps35, Mrps5, Msrb1, Mtarc1, Mtarc2, Muc17, Nap1l1, Napa, Nat8f3, Ndrg1, Ndufs7, Nherf1, Nipsnap1, Nit1, Nptxr, Nqo1, Nr0b2, Nr1h4, Nr2f2, Nudt4, Olr1, Osgin1, P4hb, Pabir1,
Pah, Palm2akap2, Pals1, Pbld1, Pck1, Pdk2, Pdzk1ip1, Pecr, Per1, Perp, Pex11a, Pfdn2, Pgap6, Pigr, Plau, Plekhb2, Pnpla2, Popdc2, Ppcs, Ppm1b, Ppp2r1b, Prdx1, Prodh1, Prss8, Psma4,
Psmc1, Psmd3, Psmd4, Ptcd3, Pxmp4, Pyroxd2, Rab5if, Rad23b, Rai14, Ren, Retsat, RGD1564906, Rhoa, Rida, Rita1, Rnasek, Rnf181, Rnf5, Rpl23, Rpl29, Rpl6, Rps11, Rps17, Rps3a, Rrp7a,
RT1-Da, Rufy1, Sap30bp, Sars1, Scn4a, Sdhb, Selenbp1, Selenop, Sert1, Slc13a2, Slc15a1, Slc22a12, Slc22a5, Slc25a10, Slc25a20, Slc25a25, Slc25a3, Slc26a4, Slc27a2, Slc38a3, Slc48a1, Slc6a13, Slc6a18, Slc7a12, Slco1a8,
Slk, Smad5, Smagp, Smim14, Sptbn1, Srrm2, Stard10, Sult1a1, Sult1c2a, Tacr1, Taldo1, Tardbp, Tln2, Tmbim6, Tmed2, Tmem205, Tmem252, Tmem50b, Tmt1a, Tram1, Tsku, Tst, Txnip, Ube2b, Ube2j2,
Ugdh, Ugp2, UGT1A6, Upb1, Use1, Uso1, Usp2, Usp7, Vnn1, Vps51, Wdfy1, Wdr83os, Zbtb7a, Zfp354a, Zfp36, Zfp638, Zfyve21

Down-regulated or lower (307):
Aadat, Abca2, Abhd17c, Acot9, Acss2, Acta2, Adi1, Adss2, Akr1a1, Akr1b1, Alas2, Anapc2, Ankmy2, Ankrd10, Ankrd13c, Anxa1, Anxa5, Apcs, Apoe, Apoo, Arf4, Arhgef18, Arl2bp, Atp2b1, Atp5f1a,
Atp5f1c, Atp5mc1, Atp5mc2, Atp5pb, Atp5po, Atp6ap2, Atp6v0e2, Atp6v1a, Atp6v1c1, Atrnl1, Bkgd, Bmal1, Bri3, Bsg, C18h18orf32, Calb1, Calm2, Calm3, Capn1, Cavin3, Ccdc47, Cd74, Cdc50a, Cdh1, Cela1,
Cfl1, Chchd3, Cib1, Clcnka, Cltrn, Cmbl, Coa5, Col4a1, Col4a5, Col6a3, Comt, Cops4, Cops9, Coro1b, Cox7b, Cpeb4, Creld2, Cstb, Ctsl, Cwc27, Cxcl12, Cxxc5, Cycs, Dcakd, Ddc,
Defb1, Dek, Diaph1, Dio1, Dnaaf9, Dnajc9, Dnpep, Dpp4, Dram2, Dus1l, Dusp7, Dync1li2, Echdc1, Ehd1, Eif4e, Eif5, Eln, Emc10, Entpd4, Esd, Faap24, Fbln5, Flna, Furin, Fxyd2,
Gal, Galnt11, Gatm, Gbe1, Gchfr, Gdi2, Gpx3, Gspt1, Gstt3, Gucy1b2, H1f0, Hao2, Hexa, HIAT1, Hipk1, HIST1H4B, Hmgn1, Hnrnpm, Hprt1, Hsbp1, Hsd11b2, Hspa4, Hspe1, Igfbp5, Igsf11,
Immt, Inhbe, Inmt, Ints14, Itm2c, Kank1, Kifc1, Klc1, Krt7, Lactb2, Lamp1, Laptm4b, Ldha, Ldhal1, Lgals3bp, Lhpp, Lig1, LOC302085, LOC685548, LOC690109, Lrp2, Lrpap1, Ltbp4, Lyz2, Maged2,
Marcks, Mdh2, Mesd, Mfn2, Mgat4b, Mpc1, Mrpl16, Mrpl17, Mrpl28, Mrpl53, Mrps23, Mrps7, Mxd4, Myh9, Ncbp1, Ndufa10l1, Ndufa5, Ndufb10, Ndufb11, Ndufb8, Ndufs2, Nek7, Nf1, Nfe2l2, Nid2,
Nme2, Nnt, Notch2, Nrep, Odc1, Osbpl9, Pacc1, Pacsin2, Pank4, Park7, Pcbp1, Pccb, Pcolce, Pdgfa, Pdia3, Pfdn1, Pfdn5, Pgam1, Pgk1, Phpt1, Picalm, Pitpnb, Pkig, Plac8, Plod2,
Pmpca, Podxl, Pon2, Ppfibp1, Ppp1r18, Ppp2cb, Prc1, Proc, Prph, Psmb3, Psmd11, Psph, Ptpn11, Pttg1ip, Rab29, Ran, Ranbp1, Rarres2, Rbis, Rbp1, Retreg1, Rnaset2, Rnf10, Rpl10, Rpl10a,
Rpl12, Rpl32, Rpl39, Rps15, Rps19, Rps20, Rps6, Rpsa, S100a1, S100a16, S100a4, Sae1, Sdcbp, Sdf4, Sec11a, Selenof, Serp1, Sesn1, Slc16a1, Slc19a1, Slc22a1, Slc22a18, Slc22a2, Slc25a36, Slc37a4,
Slc39a8, Slc3a1, Slc6a8, Snrpb, Snw1, Snx5, Sod1, Sparc, Spon1, Spp1, Spp2, Srsf11, Ssr2, Stmn1, Stmp1, Stt3b, Sub1, Swi5, Tagln, Tagln2, Tceal8, Tcp1, Terf2, Tff3, Tgm2,
Tgoln2, Thoc5, Tln1, Tm9sf2, Tmem14c, Tmem50a, Tmem97, Tnc, Tns1, Tpcn1, Tpm4, Tsc22d1, Tsen34, Tspan3, Tuba1b, Tubb4b, Tubb5, Txn1, Uba2, Ucp1, Umod, Uqcrc2, Uqcrh, Vdac2, Vdac3,
Vps29, Wdr13, Wsb2, Ybx1, Ybx3, Zeb1, Zfp36l1
